# Intrinsically Disordered Ews Fli GSE122535 3

Organism: Homo sapiens
Source: Enrichr library RNAseq Automatic GEO Signatures Human
Set type: genes differentially expressed between conditions of a GEO RNA-seq study

Up-regulated or higher (250):
NHERF2, EDNRB, SVIL, FOXD1, MAML2, BNIP3L, S100A13, ITPRID2, LRRC15, ZCCHC24, NAV2, CD59, SLC35F5, TSPAN5, SLC12A6, MMP14, COL7A1, IGFBP6, SHISA2, NBL1, PDGFRA, KDELR3, SUCNR1, SFRP1, DAP,
TOM1L2, CDCP1, LRRC17, FAM3C2P, HTRA1, TM4SF1, ERRFI1, ANKRD28, DNAJB1, DUSP4, MLIP, TACC2, WNT5B, COPZ2, ANKH, ADAM15, LTBP2, ELN, FN1, NPHP3, NRG1, BTD, ST3GAL1, ADGRG1, FABP5P7,
THBS3, HGF, IGFBP7, RRBP1, PINK1, ADAMTS6, CH17-472G23.4, G0S2, YIPF2, TCIRG1, SLC39A13, CARD10, PRICKLE1, CEACAM1, ARPC1B, NDP, DSP, RASSF8, ZEB1, FHL2, P4HA2, ITGB1, RIPOR2, FRG2, TMEM263,
SMIM3, SMIM14, SIGLEC15, BCL10, CTSZ, GAS7, PLOD1, PLK2, ARHGAP22, RGS3, AK4, ITPR3, RHOC, CDK2AP1, EPHB2, IGFBP3, BST1, P4HB, PTGFR, NCEH1, SULF2, CYBRD1, ABR, ITGBL1, PRICKLE2,
ITGA4, COL13A1, STK10, CT476828.11, LTBP1, AK5, TPST1, CYGB, P4HA3, TFPI2, TGFBI, CALU, APLP2, COL6A2, CAMK2D, ITPRIPL2, SEMA7A, WWTR1, POLD4, ITGB3, NR3C1, NBPF14, LAMC1, UNC93B1, BIN1,
NUAK1, SNX7, CCDC85C, TMC7, NID2, TICAM2, APCDD1L, PYGB, PRSS23, FAT1, FAM3C, MGP, BMERB1, RFX8, MYO6, GNG11, FABP5, NTN4, TMEM158, SCUBE3, DPYD, MELTF, SLC14A1, CYB5R3, RAI14,
VEGFC, SLC5A3, CCDC149, HECW2, MXD4, SVIP, UBASH3B, ITGB8, ST8SIA5, TFPI, SLC2A1, WIPI1, SLC9A7, SLC4A7, PLAUR, ASL, RP11-231C18.3, GAS6, COL6A1, FAP, FAM114A1, ITGA2, HOXB8, ADAM12, OSMR,
IL6ST, MEGF10, HPCAL1, LAMA4, FBN1, CT476828.22, SH3D19, INPPL1, MEF2A, RIN2, ANPEP, SLC17A5, KCNMA1, COTL1, BMP1, LNPEP, ITGA10, FGF1, SRPX, AL078584.1, ATP8B2, LAMB2, CTSB, THBS1, HLA-DRA,
COL1A2, PRRX1, RPS6KA3, TMOD2, CDH2, PLAT, ITGB5, COL6A3, LHFPL2, SLC20A1, RAC2, MCTP2, REEP5, SULF1, TRIM47, IGFBP5, PXDC1, SH3GLB1, TGFBR2, LRP10, APOA1, ECSCR, VEGFA, SH3KBP1, PKIA,
ATP2B4, TBC1D19, ADAM10, SOX9, MINDY2, DKK3, NUCB2, MAST4, MLPH, UBE2H, TMTC2, GALNT6, CEMIP, MXRA8, SIX4, SULT1B1, ANTXR2, PLXNA1, SIX1, STBD1, NFATC2, TSC22D1, SLFN5, ARSD, SPATA20

Down-regulated or lower (250):
STRBP, PROKR1, PFAS, HS3ST4, SEC11C, EXOSC2, CDH8, RGS7BP, CYP4F22, TMEM97, WDR35, DCC, QRFPR, PGAM5, CLSTN2, EVX2, GRP, TEX15, SOX4, SERTM1, EBF3, TG, TRAV6, PATE4, KDSR,
DIPK2A, ZNF704, NRDC, PKP1, DCDC2, MYOM2, H2BC10, CAV2, ADRB1, TRPC4, IGF1, LBH, HOOK1, RNF133, RFC3, ITM2A, GSTM4, OLFM1, ZIC2, H1-1, LIPI, SPATA6L, RAP1GAP, ABCA5, TRAV3,
LRFN2, KCNE3, CHORDC1, CCDC171, FDX1, KAAG1, DCLRE1A, PKIB, FZD1, TRMT9B, PRPF38A, MYBL2, XRCC3, RAVER2, DKK2, ID4, TPBG, IRS2, KLHL23, CHN2, NPY, TOX3, ZNF423, SV2B, OTX2,
UGT3A2, SMARCC1, PCSK2, GSTM1, H4C3, CALCA, PRMT3, KASH5, STAMBPL1, DAPK1, CCNB1IP1, SCNN1G, PDE4A, E2F2, PTPN13, SLX4IP, PKP2, APELA, VRK1, JADE3, ALX4, AKAP7, CDH4, ERBB4, RBM11,
DLG2, EXOSC9, DACT2, N4BP2, ORC1, TRAV2, XAGE1B, MTARC1, FCGRT, RAB11FIP1, OLFM3, EXOC6B, MTCL3, TPSB2, H2BC14, HOXD13, APCDD1, CARD11, GINS2, RPL4P1, PDP2, PGLYRP2, MCM2, RP11-656G20.1, CLVS2,
TRAV1-2, PLD6, FZD4, TRIM9, POU4F1, EPHA5, P2RY1, ZDHHC3, NCKAP1L, ADGRG2, PELI2, DLGAP1, IPO5, DMRTA2, RNASEH2B, DNAL4, NELL2, CEP44, RFC4, CALM1, MBNL3, SLC15A2, CAD, NGFR, SLAIN1,
ENPEP, FEZF1, ATP1A1, MGARP, CSPG5, DDIAS, SORD, PCDH11X, BARHL2, COCH, H2BC3, ARL6IP1P1, TRAP1, ABHD6, MCM10, CADPS2, JAKMIP2, GDF6, ISL1, PEG3, TSPAN13, SFXN4, NARS2, FRZB, EPB41,
DSCC1, PLPP6, LRRTM4, GRIK2, GMNC, WWOX, CDKAL1, DGKK, UTP20, MAN2A1, TRHDE, AMER2, RHOH, KIAA0408, H2BC6, MARCHF1, PRKCB, SNX18, TBC1D15, CUX2, ZMAT4, ZC3H13, ISM2, XKR4, NUDT1,
MDFIC, RNF148, BEND3P1, NSUN6, KCNA2, PCCA, METTL17, H2BC9, STEAP2, H4C13, FLRT2, SAP18, RP11-552J9.9, SKA3, H4C6, PALS1, PHOSPHO1, SPATA13, GATA2, CALCB, FUT9, CDH12, EFNB1, KCNH5, RP11-673C5.1,
H4C2, CAPRIN1, ROBO2, ADRB3, AUNIP, SHISA6, PDSS1, H2BC18, BCL11B, BLM, MTFP1, UBE3D, ARHGEF5, XG, PARVG, CCK, PPT1, SLC5A6, ETS2, SH3GL3, STEAP1, TAFA5, POU3F1, TMEM98, DIAPH3

Study: GSE122535
